ELAC2
Homo sapiens, Harmonizome dataset CM4AI KOLF21J CRISPRi Gene Perturbation Atlas

elaC ribonuclease Z 2. The protein encoded by this gene has a C-terminal domain with tRNA 3′ processing endoribonuclease activity, which catalyzes the removal of the 3' trailer from precursor tRNAs. The protein also interacts with activated Smad family member 2 (Smad2) and its nuclear partner forkhead box H1 (also known as FAST-1), and reduced expression can suppress transforming growth factor-beta induced growth arrest. Mutations in this gene result in an increased risk of prostate cancer. Multiple transcript variants encoding different isoforms have been found for this gene. [provided by RefSeq, Sep 2009] (NCBI Entrez Gene Database, 60528)

Set type: gene perturbation
Association: gene-gene perturbation associations by differential expression of gene A following perturbation of gene B
Measurement: gene expression by RNA-seq

Increased expression (287):
SLC28A1, BTN3A3, PDF, FKBPL, C2orf72, CLIP4, ANKFN1, SERPINI2, ACVR1C, PCDHB4, RDH5, GAGE10, NPPC, TEKT3, ADAM21, GABRD, GPAT3, PCDHB10, TWIST2, EFHB, VWA3A, DDX43, CNR1, NKX3-1, WNT4,
SGCG, PRSS36, ITGAL, LTC4S, LRRTM2, IGFL3, SLC22A10, RSPH6A, ACR, ELL, TSHB, HMGCLL1, PLEK, VCX3A, NKAPL, PARP3, XPNPEP2, SLC6A3, HNF4A, CARD16, NANOS2, NRAP, GYPB, LYNX1, ADAMTSL5,
FAM229A, PNOC, HEPHL1, PTK6, TAS2R19, ADH6, AVP, BMP5, SFXN3, SSMEM1, CD300A, TMEM176A, TNFRSF6B, NXPH4, NXPH3, TRIM10, PCDHB8, HES4, ZBTB47, GJB1, PAX6, FETUB, HLA-DPA1, LINC02268, PSPN,
CES4A, UNC93A, MYH2, STX11, SPMIP9, MUSTN1, MYZAP, COMMD3, TMPRSS7, TMPRSS6, DERPC, MARCHF5, TENT5C, C1orf202, INSYN1, H3-7, SMIM31, ACP4, CFAP276, TMEM225B, CIROP, AJM1, PLAAT2, DNAI7, SMPX,
RDH8, TLR5, DSCAML1, TEX101, C4orf17, PCDHB11, TNFSF13B, DMP1, OAS1, GABRB2, OR2A7, SPDYE6, SLC9A3, PIWIL1, NPFF, OR7D2, MROH5, LRRN4CL, LTF, IL16, FOXD4L1, COX8C, GPR83, TACR2, GLIPR1L2,
CACNG2, TBX22, ZBED6, CD177, DMTN, C20orf144, VMAC, FCN3, ISL1, CEACAM16, HGFAC, AZIN2, RGR, UTS2R, CD84, ASAH2, ITPKA, LRRC19, GLT6D1, SVOP, KLK6, KCNF1, SERPINA5, HCLS1, C2orf66,
F10, C18orf63, ANKRD61, CST7, C11orf96, EHF, CERKL, ZNF843, UGT2B17, MBOAT4, ENTPD8, GABRR1, CLEC4D, FNDC1, FNDC9, SLC6A17, INHA, TCEANC, TMEM200B, WNT10B, RHOV, GRM2, SPDEF, SOST, HRG,
PPP1R27, FCER1G, GOLGA8K, FXYD2, NKD2, RIIAD1, CCDC170, SERTM1, GRAP2, MPP4, SPACA3, WFDC13, ERVV-2, OR14J1, CDH17, GPR179, ANKRD55, ADAM20, TMEM45B, FOXP3, EPHA10, OTOP3, CTRB1, CD33, NMBR,
ORM2, ZC3H11B, LOXHD1, TRIM7, CD27, STC2, BATF3, ATP2A1, LINC02762, RILPL1, FYN, FGFBP3, PLEKHG2, BZW2, FER1L6, COL6A6, NCOR2, MCEE, IRF2, TAF7, TGFB1I1, ZNF768, CLMN, C19orf25, SHISA6,
TNRC6A, PEX5L, STYXL1, PCNX1, SLC35E2B, DHDH, SET, DZANK1, SP140L, LOXL2, ODAD2, LRRC45, AKAP1, ZNF426, RSBN1, CENPS, HELZ2, SLC25A23, ATG4D, ZNF354A, SRI, SNX33, DUSP5, SCCPDH, IKBIP,
PDPN, SPCS1, DSCC1, UCHL1, RPS13, RRP9, SAXO1, ZBTB18, EFCAB7, TUBGCP2, TSNARE1, BLOC1S5, HACD1, CISD2, TNFRSF21, PEX2, SYN3, RPS15, EP400, ADCK2, XG, MMD2, ZNF302, OSCAR, MYO1H,
NLRP2, GAL3ST4, CEPT1, STAT4, MICALL2, NDUFS5, RFX8, FBP2, LCAT, ABCF3, COX6B2, GBA1

Decreased expression (153):
ZNF324 GRIK3 DDX21 CDHR1 ZNF784 ADGRE5 HAAO TMEFF2 CASR GREM2 KCTD5 CLPSL1 HCN2 FSTL3 CYP2B6 BATF2 CNBD1 SCN4B JMJD6 EBF4 DCST2 EYA2 TP53INP2 TAS2R30 MYT1L
MITF RAB3A GABRA1 LAMA4 ARRDC2 RGPD6 GPR183 OXCT2 TTLL9 GNRH1 HYPK MMP28 OVCH2 ZNF70 HJV KCTD19 CISH ZNF624 PDGFC LRRC1 ABI3 TMT1B IGSF6 TRAPPC11 CEL
EVI2B REXO5 DENND2D GPC1 LRRC37A METTL27 CNTNAP1 C16orf96 ZSCAN20 NF1 ARHGAP21 CDH1 EPS15L1 TRIL FBXO48 CPT1B NEIL1 KDM3A TONSL UGT8 HYKK DHFR2 CCNQ KCTD7 PRPF3
YAF2 RECQL4 PRRX2 SAFB ZFYVE26 KATNAL1 YWHAZ TBC1D16 COL13A1 TOX3 LOC107985101 ARMC5 GNA14 ZNF24 TIGAR CACTIN MRPS2 SLC25A25 LRP8 USO1 CCDC34 PHF2 CMTM7 SEPTIN10 LIN52
ORAI2 LIN9 ASGR1 KSR1 BBS9 RAB28 SLC47A1 TRIM47 GSTM3 ZNF233 THOC1 FAM3B FOXO3B SVIP CYTH3 STX10 EIF2D SUN2 SLC25A35 TPX2 OCLN ANO8 PIGA PLXND1 GCHFR
ASMTL CYLD WAC TBC1D9B ZYG11B COG2 CDC14A NEU3 NUP42 STAU1 SMIM11 NLRC5 ZNF621 HHIPL1 PCSK4 ZWILCH THADA PINK1 NCLN PRRC2B SPMIP5 CTNNAL1 NTF3 RBM4B RBM3
OMG ADGRA2 PECR
